Silenced gene: SLC25A36
Species: Homo sapiens
Database: CM4AI KOLF21J CRISPRi Gene Perturbation Atlas, Harmonizome

Up-regulated genes (226):
PRSS22, FGD1, SNTA1, H4C15, MROH1, MSANTD5, UTS2, FHL5, ANGPTL3, ABCG8, CRYGB, POU3F3, FGD2, SLC22A7, SNX25, TREML1, TAS2R9, SMAD2, PLEKHN1, ULBP1, CIMAP1D, CXorf65, LRRC15, LLGL2, ANGPTL5,
MYADML2, C22orf42, MBOAT4, C6, PLA2G4F, TAS2R19, SH3KBP1, VSIG10L2, AANAT, MANBA, MRAP, KCNK15, RBM20, CAPN9, PLA1A, CD3G, ADCY9, GCM2, MED28, RPS6KA6, APOA1, PBRM1, LRG1, FOXS1, RFTN1,
E4F1, TG, SCN10A, SEC14L5, SLC12A3, HPDL, PDZRN4, SIPA1L3, KLF1, OR6B1, NAA20, MYOZ2, H3-5, IRAK1BP1, POLG, TUSC1, ZNF134, ZSCAN9, TRIM24, ATOH8, CCDC85B, PDIA2, SCNN1D, GALNT15, CER1,
PTPRF, OR9H1, WNT10A, SPRN, CTXND1, FAM187B, BDKRB1, PCDHGB1, WNT10B, SHFL, CCL24, VSX1, CPQ, COL19A1, KCNE4, LRRC71, NXPE2, LRRC56, SPMAP2L, TREX2, TRIM31, ADRB3, TM4SF1, RSPH4A, GRP,
BPIFC, IZUMO3, RCAN3, MAX, NAA11, STMN4, KAZALD1, DAPL1, TRIM67, ZNF396, CORO7, KIAA1755, PITX2, ECM1, COXFA4L2, AKR1B10, LY6G6C, SH3TC2, ADRA2A, TMX1, TTLL5, TMED6, LYZL4, SOX14, CFAP97D2,
VTN, ROM1, SETSIP, SMCO1, VSIR, MLLT11, LY6G5C, ZNF551, ODAPH, TPPP3, ERVW-1, TCIM, DMBX1, LAMB3, OPALIN, MSANTD1, ACOT1, OR2A25, C16orf78, PGM5, WNK1, CASQ1, LILRB3, LOC124905976, NXF2,
ATOH7, C17orf114, AGXT2, CCN5, COMMD5, MTNR1B, TADA2A, ASCL2, TPSAB1, NLRP2, LURAP1L, APOC4, NOTCH2NLR, LY6S, IRX5, SPATA31H1, IL1RN, CHAT, PPP2R2B, ZNF467, XCR1, ETFRF1, ZNF831, DDN, PCDHA11,
TMPPE, GAD1, FYB2, TAF4B, REN, RTN4RL1, ITIH2, KCNE2, BOLA2, BSND, OCM2, PRR15L, CRYGN, SLC46A3, KCNG1, ZC3H11D, ERVV-2, TWIST1, GOLGA8O, PIGW, HDIP1, PNMA6F, FOXD1, AMER2, ST6GALNAC1,
SLC4A1AP, PRB1, MYEOV, SACK1A, CCDC184, MUC5B, ANXA2, NME5, RNPEPL1, RNASE6, GRIN1, TRPV6, BIRC3, P2RY6, PNMA5, MAB21L1, CAMK2B, CNTFR, HTR1B, ADTRP, XK, TAS2R10, OR14J1, CERKL, SEC16A,
CH25H
